RPL3
Homo sapiens, Harmonizome dataset LINCS L1000 CMAP CRISPR Knockout Consensus Signatures

ribosomal protein L3. Ribosomes, the complexes that catalyze protein synthesis, consist of a small 40S subunit and a large 60S subunit. Together these subunits are composed of 4 RNA species and approximately 80 structurally distinct proteins. This gene encodes a ribosomal protein that is a component of the 60S subunit. The protein belongs to the L3P family of ribosomal proteins and it is located in the cytoplasm. The protein can bind to the HIV-1 TAR mRNA, and it has been suggested that the protein contributes to tat-mediated transactivation. This gene is co-transcribed with several small nucleolar RNA genes, which are located in several of this gene's introns. Alternate transcriptional splice variants, encoding different isoforms, have been characterized. As is typical for genes encoding ribosomal proteins, there are multiple processed pseudogenes of this gene dispersed through the genome. [provided by RefSeq, Jul 2008] (NCBI Entrez Gene Database, 6122)

Link: https://ncbi.nlm.nih.gov/gene/6122
Set type: gene perturbation
Association: gene-gene associations by differential expression of gene A following perturbation of gene B
Measurement: gene expression by L1000 assay

Increased expression (250):
CHAC1, S100P, SLC38A1, SSBP2, AKR1C3, ASNS, ASS1, DHRS2, OSR2, AGR2, FIS1, MAP7, KRT7, CALB1, CDKN1A, HSPA1A, CXCL8, AKR1C2, KRT19, SNAP25, S100A11, GALNT3, LCN2, ERAP2, INPP4B,
SLC38A2, SYT1, INHBA, AMIGO2, TPD52L1, STC2, IER5, TENT5A, CRYAB, DDIT3, AKR1C1, SERINC5, TGFBI, BTF3P11, F2RL1, DNAJC6, CEMIP, ZIC1, RAP1GAP2, SLC7A5, XYLT1, STC1, BMP2, DSP, SH3YL1,
CUX1, TUFT1, C3orf52, RSRC2, RNF103, TSC22D2, TFF1, SCG5, TFPI2, CACNA1A, TIMM22, PERP, SLC2A1, S100A10, RHOBTB3, ST18, PAWR, NRCAM, VLDLR, ZNF165, MAST4, EGR1, SPINK1, XIC, BIK,
MKNK2, NEAT1, RELB, AK1, DDX21, SMAD3, COMP, CXCL5, IL6, KMT5B, TSPAN1, GPR87, IL1B, GATA6, HERPUD1, PENK, DNM1L, HIVEP2, PCSK1, DKK1, SOX4, GALNT2, FAM117A, PYCARD, GARS1,
HOXC6, GPRC5A, COL16A1, FRY, UCHL1, TOB1, HK2, SFRP4, ESRP1, LARP6, PFKP, CDH18, CCNG2, CNOT4, JMJD1C, FKBP11, EPCAM, IFT20, CLEC11A, CYBA, IGFBP6, BTG2, MLXIP, CDS1, MAMLD1,
MYRF, ANKRD11, MBL2, CHGB, JUNB, PTK2B, PPFIA1, GPM6A, TAC1, AUTS2, BCAS1, HSPA6, SORL1, ZMAT3, PPP1R15A, LRRFIP1, TRIM22, SLC14A1, LMCD1, OFD1, RASA4, MAP1LC3B, SLC12A2, LGALS3, MYO5C,
SLC7A1, MYO6, PMEPA1, GAS6, WASL, FA2H, TCP1, VAMP1, TIPARP, SYNE3, SYNJ2, CLIC3, OPTN, IL6R, PTK6, MAP1A, RRS1, E2F2, RHBDF1, ATF4, MIR22HG, BHLHE41, ELF4, SMAD7, RNF6,
EMP1, NFASC, FXYD3, NEUROD1, SSH3, TNFRSF12A, DCLK1, CRYBG3, GALNT7, QPCT, CST6, SLC30A1, MAP3K4, EIF6, RSRP1, DEPTOR, OGT, CALCOCO2, UTP3, TGFA, TFRC, INA, STK38, LPXN, VPS4B,
STK26, GOLGA8H, HEBP2, IL11, GRIA2, FLRT3, RAB5A, GULP1, ANKRD28, BAG3, COQ8A, NOTCH2NLA, YBX3, GPX2, SH3GL2, TRPM3, ATP10A, DPP8, LTBP2, PDCD4, KRT81, RIPK2, G0S2, CLTB, BAZ2B,
OGA, ADAP1, SLC16A4, STAP2, PAMR1, DMTF1, CORO2B, NPR3, SLC7A11, ITM2A, MLLT3, NARS1, ATP1A2, FUT9, SCGB2A2, NDRG1, ARL14, NADSYN1, CLDN7, ANKRD12, MEX3C, COL14A1, RASSF1, PKP2, AKR1B10

Decreased expression (248):
CXCL14, HS2ST1, A2M, TFPI, DNAJA3, RGS1, C1QA, SAMSN1, SPARCL1, RNASE6, TNC, HPGD, RNASE1, SLC16A1, FSTL1, SUB1, SNX10, GBP1, GJA1, IGFBP2, LAPTM4B, LCP1, MMP9, CD40, NETO2,
DCXR, ADAMDEC1, DCHS1, SPINK5, HEY1, SLC6A8, GIMAP4, TMEM45A, CD36, MAGEA3, CA2, FASN, CNN3, HOPX, HNMT, SLC47A1, DNASE1L3, C1orf115, NES, RRM2, PDE2A, EIF1AY, RPA3, CD200, NUSAP1,
LSM5, NID1, LGALS13, MEIS2, CLIC2, TMEM158, POLE2, LYVE1, CD93, MS4A4A, DENND2B, DPYD, KRT1, MSMO1, CPVL, HOXB2, CXCL13, NDN, COG7, FCGBP, SMCO4, BIRC5, FABP4, GZMA, ARID4A,
CXCL10, PLAT, RCAN1, NHS, CFI, SPRY1, GAS1, CLEC2B, ANOS1, CD320, NNMT, IDO1, GUCY1A1, TMSB15A, OSTM1, CX3CL1, GPR65, LY96, CDH5, PRKD3, C7, GZMK, ETFB, C1QB, EPAS1,
ADGRF5, MCM5, NUP85, BST2, GLO1, CCL19, BGN, RBM3, RBBP8, ST3GAL6, COL3A1, ANPEP, PLPP3, IGF1, KMO, ENTPD1, HLA-DOB, PRAME, ARNT2, PDGFC, RRM1, GOLM1, GCK, JCHAIN, ZDHHC4,
CPA3, NPL, VWF, KRT5, C4BPA, ASH2L, CD52, CHN1, SLCO2B1, BCL2A1, PRPS2, MRPS16, SERPINB4, MCM2, TBC1D9, ADORA2B, MAOA, TYR, CD53, RARRES2, P4HB, SOAT1, RAPGEF5, F2R, GFOD3P,
CYBRD1, IL2RB, ADH1C, PLA2G4A, SELENOP, MEX3D, TMEM14A, DLK1, DMBT1, IFI16, SLIT2, FGG, LAMC1, CALML3, ST6GAL1, IGFBP1, GIMAP6, LYZ, MOXD1, RGL1, CETN2, COCH, FGFR2, MMD, LIG1,
MCTP1, TDO2, ZFP36L1, HMG20B, PCOLCE, MRTFB, DEK, AIM2, VBP1, ZNF512B, SLC25A24, TMX1, VCAM1, DPYSL3, PRKAR2B, SLC25A15, CTSB, ETV5, CYP26A1, SIRT3, POGLUT2, CXCL9, CRABP2, PRDX4, MARCKSL1,
DSN1, BCHE, ANKS1B, IGSF3, COPS4, KLRB1, IMPA2, MDK, FERMT2, STMN1, RAB27A, CDC7, ACP5, PLPBP, TFR2, NAV2, GLB1, PLIN2, LAMP3, CAMK1, C2CD5, TYRP1, SERPINB3, LBR, CDC42EP4,
PTPRC, CCL5, CBX1, VKORC1, IGFBP4, CD209, RPS4Y1, PBX1, CYP27A1, SLC5A6, FCGR2B, RPA2, NR2F1, RNASEH2A, GAL, CCNA2, BCL2, PMP22, PRRX1, HSD17B6, NQO2, CCR5, SLC39A8
